CPC012 A549 6H-BRD-K82971429-10.0
Homo sapiens, Enrichr library LINCS L1000 Chem Pert

Set type: genes differentially expressed after treatment with a drug or compound
Resource: https://clue.io/

Up-regulated or higher (55):
COCH TANC2 LILRB3 TRIM13 IL16 PPIA REEP4 L1CAM ASB4 TEX10 HDC ARID4B PTGDR PRSS23 PKLR NOS3 WNT7A CA4 ACVR1B CDC14A IGHM MAGOHB JUN ZSWIM1 TFEB
PATJ CEP72 ZWILCH NRF1 NPEPL1 ABCD3 ARHGAP33 ARHGAP35 MFNG ZNF329 PLEKHH3 SOX4 ADH5 PPFIBP2 BMP3 EN1 ISYNA1 MELK DNAJC6 BHLHE40 HNRNPA3 FRMPD1 FAM149B1 SMYD3 KCNK5
KCNMA1 ADCYAP1 JPT2 CFH NOX1

Down-regulated or lower (15):
- DKFZP547G183
- DRD1 (dopamine receptor D1)
- ACSBG1 (acyl-CoA synthetase bubblegum family member 1)
- CALCRL (calcitonin receptor like receptor)
- CNNM1 (cyclin and CBS domain divalent metal cation transport mediator 1)
- CPS1-IT1 (CPS1 intronic transcript 1)
- AQP1 (aquaporin 1 (Colton blood group))
- EED (embryonic ectoderm development)
- FKBP4 (FKBP prolyl isomerase 4)
- XBP1 (X-box binding protein 1)
- CD320 (CD320 molecule)
- FXYD5 (FXYD domain containing ion transport regulator 5)
- NMT1 (N-myristoyltransferase 1)
- HLA-DRA (major histocompatibility complex, class II, DR alpha)
- ABHD5 (abhydrolase domain containing 5, lysophosphatidic acid acyltransferase)
